Organism: Homo sapiens
Source: Harmonizome dataset LINCS L1000 CMAP CRISPR Knockout Consensus Signatures
Set type: gene perturbation
Association: gene-gene associations by differential expression of gene A following perturbation of gene B
Measurement: gene expression by L1000 assay

Increased expression (249):
HOPX, CXCL13, MYBPC1, DNAJA3, HPGD, USP18, MBOAT7, IL32, ALOX5AP, KRT17, SIRT3, SLC2A5, IFI44L, DSP, MKNK1, CHN1, IER2, ABLIM1, IRS2, TNFSF10, GNLY, C1QA, GALNT7, COL4A5, CHI3L2,
CST7, CHAC1, RHOBTB3, KRT14, UXT, CKM, C1S, WASHC4, LRIG1, SLC16A1, PDHX, TSC22D1, IKBKE, MMP12, YBX3, TLK2, FNDC3B, CCL4, CHI3L1, IFITM1, CPA3, ACTA1, KLHL41, RGS13, NES,
RELB, NIBAN1, GBP2, KRT16, MYL2, HMG20B, EZR, ACTC1, KRT1, NKG7, PMP22, HLA-B, IL2RB, LYPD3, TTN, AQP3, ACTB, TENT5A, SLC1A3, CXCR4, PTCH1, FOXO1, HS2ST1, FKBP11, ZDHHC6,
GZMA, MS4A1, JUNB, SLC7A5, NMT2, GBP1, CCL5, TGM2, MXI1, PBXIP1, TPM2, CD69, PRAME, SLN, PKP1, CSRP3, FBXO11, NIT1, MYH3, DHRS11, PACSIN2, BSG, ZNF750, MLPH, PPIC,
NFAT5, DMPK, MYL1, AIM2, CLEC2D, CXCL10, MAP3K7CL, TARP, TBX3, HLA-F, MSX1, STX4, RHOA, SLC2A1, AVPI1, OASL, LPP, MYOF, IFITM3, AMMECR1, ABCC3, HLA-A, C1QB, CAMK2N1, CLCN3,
AKAP8, FOSL2, S100A2, RUNX3, ISG15, RGCC, SLC7A11, LCK, EIF1AY, SRD5A1, BHLHE40, LGALS8, LY6D, CTSB, ERBIN, XCL1, IFI27, MTCL1, NAA15, GCLC, PHF11, GZMH, COL5A2, PSMD10, CLCA2,
EGR2, TBL1X, NFATC3, SFTPB, NLRP2, BEX3, G6PD, S100A7, GABRP, NXT2, RNF19B, TMEM100, DRAM1, ELP1, DUSP2, KRT6A, TUBB2A, GSPT1, PRF1, TNNC1, PDE4D, ISG20, SRC, PPFIA1, GIMAP4,
VEGFA, OAS2, TNNC2, A2M, SMPX, BCL2L13, CHST11, DSTN, MET, KCTD13, MB, SCRG1, NCSTN, ZNF518A, CDIPT, CH25H, GALNT1, PSMD3, CNR1, GSAP, EIF2AK2, CDK8, CD99, LRRN3, CHRNA1,
GFAP, GABARAPL1, AMIGO2, FGFR1, DIO2, TNIK, SPINK2, TNFRSF1A, XAF1, KDM3A, SSX1, RHOH, PRSS23, TRIB3, OAS1, IFIT3, COPB2, TMEM158, NPR3, NNT, VPS72, MYOT, SERPINB9, GOLM1, MED13,
ATP8B4, NFIL3, EGR1, DSG1, COL4A6, WNT5A, PDE4B, ACTN2, ITK, IFI6, RAD23B, CD151, NR4A3, PRTN3, PRDX1, DSC2, SPRR1B, AHCYL1, KRT15, CA2, CA3, RIGI, SOD2, GPM6A

Decreased expression (250):
CXCL12 TMT1A ADIRF GPX3 THBS1 CYBA CPVL ASRGL1 TFPI2 ADAMTS1 MAL TBC1D9 ARHGAP29 IGFBP5 SGCE LCN2 UCHL1 TSPYL5 ACAT1 CYFIP2 UGT2B28 ADD3 DACT1 DPYSL2 RGS5
SFRP1 NID2 NPY1R CD200 FST BEX4 PTGS2 LAMP5 PROM1 ALB ELK3 SYNE3 MLF1 ESR1 SH3TC1 GAS6 ARID4A KCTD12 UCP2 IDH2 ZBTB18 PLLP FKBP1B GUCY1A1 TPPP3
ANPEP DEFB1 SERPINA1 FAM171A1 ICAM2 CRIP2 STC1 C7 HMGN3 SERPINF1 TMSB15A ACAT2 AEBP1 ZSCAN18 MGP FXYD2 THBS2 DHCR24 RELN GLDC KIF1A PXMP2 CLEC3B BEX1 PTPRN2
BICC1 CPE OLFM4 RAP1GAP2 GNG11 TADA2A CFI CHST15 AOX1 EPCAM H1-10 PDGFRA COLEC11 ALCAM ASPN CD302 MACIR ZNF423 MAFB IFRD2 KRT19 ADGRG6 SERPINA5 AHCY FADS1
AKR1C1 FIS1 DEFA4 MS4A6A VNN1 AFP PNN BHLHE41 COL9A3 VCAN FLRT3 AHR DACH1 ANXA3 IPO13 ID1 LAMB1 ADI1 ITGAE PLN FGL2 RAPGEF5 RASL11B CAPN1 RGS4
UGCG IDI1 RNF144A SERPINA6 CRISPLD2 CCNE2 CDH1 EMP2 GCHFR PDZRN3 PECR PCOLCE GCA ALDOB CEP15 SLC3A1 GSTM3 PLAT TWIST1 DCXR DCN G0S2 ARMCX1 THY1 AHSG
ASGR2 PCP4 PDGFRL MFAP5 MECOM PEG10 CDKN1B GHR LEFTY1 DNASE1L3 SLIT1 LYZ ZCCHC24 AMBP HOXC6 PCSK1N FZD6 ATP6V0B PAN2 COL14A1 DPEP1 SQLE GAS1 VPS51 APOH
ALDH2 HTRA1 CAMP TFDP1 TOB1 GUK1 C14orf132 NINJ2 CLGN RPA3 ISYNA1 HS3ST2 CRISP3 BGN AKR1C3 LOXL1 COBLL1 CCN2 TM4SF1 AASDHPPT NUP210 TRMT112 PEG3 GPX7 AKR1C2
MTFR1 GMDS FLOT2 CILP EPHX1 F3 MAT2A AOPEP OLFM1 SHMT1 RNASE6 GATM NR2F2 GPX2 EXOSC4 H2AZ2 PLXNC1 PNMA8A TMEM50B APOLD1 ZDHHC14 PIMREG SLC20A1 CALD1 BLNK
CRYZ TIMM17B LMCD1 ZC2HC1A MATN2 ITM2C ADCY1 FAR2 PDE1A SOCS2 FAM107A FRZB RUVBL1 AGTR1 THBD PSMD2 NUDT1 STEAP1 FHL1 CDH2 WFDC2 CTSK MXRA8 DNAJB4 MPZL1

Gene set: PPP2CA
protein phosphatase 2, catalytic subunit, alpha isozyme. This gene encodes the phosphatase 2A catalytic subunit. Protein phosphatase 2A is one of the four major Ser/Thr phosphatases, and it is implicated in the negative control of cell growth and division. It consists of a common heteromeric core enzyme, which is composed of a catalytic subunit and a constant regulatory subunit, that associates with a variety of regulatory subunits. This gene encodes an alpha isoform of the catalytic subunit. [provided by RefSeq, Jul 2008] (NCBI Entrez Gene Database, 5515)
Link: https://ncbi.nlm.nih.gov/gene/5515
